Silenced gene: PNKP
Species: Homo sapiens
Database: CM4AI KOLF21J CRISPRi Gene Perturbation Atlas, Harmonizome

Up-regulated genes (220):
A3GALT2, AANAT, ABCA2, ACTL10, ACY3, ADAP1, ADH1A, ADIPOR1, ADM5, ADRA2C, AGAP5, AMIGO3, ANKZF1, ANXA2R, ARAP3, ARHGAP20, ARMCX3, AWAT1, B3GNT8, BAHCC1, BMP5, BMS1, BTBD18, BTBD19, C10orf105,
C15orf62, C1orf141, C1QTNF2, C3orf22, C6orf163, CA5A, CALHM5, CALU, CAPN14, CATIP, CCDC177, CCDC83, CCN3, CCNB3, CCNO, CD4, CD5, CD72, CDH26, CDK2AP2, CES4A, CFAP65, CHRNA6, CIBAR2, CIDEB,
CIITA, CIMIP2B, CIROP, CLDN22, CLEC19A, CLTRN, CRH, CTRB1, CYP2A6, CYP2W1, CYP4F12, DAO, DNAAF3, DNAAF8, DRC3, DSG1, DYNLT1, EDARADD, EDN3, EPS15L1, EPS8L1, EVX1, FAM90A26, FBXL8, FBXO30,
FBXW9, FCMR, FGFBP2, FRMPD1, GABRR1, GAD1, GAR1, GCDH, GDA, GDF7, GEMIN2, GIP, GP5, GPR35, GPX2, GRIA4, GUK1, H1-10, H3C13, HEPHL1, HNF4A, HS6ST1, INSRR, ITGAX, IZUMO1,
KCNE4, KCNJ2, KRT15, KRT77, L3MBTL1, L3MBTL4, LCP1, LGALS4, LHX5, LOC124903233, LRG1, LRRC72, MAGEA11, MAGEA2B, MAP3K8, MAST1, MED20, MEIKIN, MOG, MOV10L1, MSC, MYBPC3, MYO1A, NANP, NDST4,
NFAM1, NHERF4, NLRP3, NPIPB15, NTRK1, OPN1SW, OPRL1, OR13A1, OR51I2, OR7D2, OTP, OXT, P2RX2, P2RX3, PCDHB7, PCDHGA12, PCDHGA7, PCDHGB1, PELP1, PHYKPL, PLAAT2, PLEKHH1, PRR5, RASGEF1A, RASL10A,
RERGL, RHAG, RHBG, RHOXF2, RIIAD1, ROPN1B, RORC, RPL12, RPL41, RPS8, S100A1, S100A5, SAMD11, SCIMP, SDHAF3, SDSL, SELPLG, SERPINA11, SH3TC2, SHROOM1, SIM2, SIVA1, SLC1A2, SLC28A3, SLC30A4,
SLC36A2, SLFN12L, SLITRK6, SNAPIN, SOX10, SOX18, SPACA3, SPDEF, SUN5, SVOP, SYT13, TACR2, TAS2R46, TBX15, TEKT1, TFPT, TLX3, TMC2, TMEM160, TMEM89, TNFRSF13B, TNS2, TPD52, TPH2, TPPP2,
TPX2, TREM2, TSGA13, TSHZ1, TTC9B, TUBB1, TYR, UFSP1, USH1G, UTP4, UTS2, VSIR, WDR76, WFDC1, WNT8B, ZNF234, ZNF324B, ZNF354B, ZNF575, ZYG11B
